fludrocortisone-3977
Homo sapiens, Enrichr library Old CMAP

Set type: genes differentially expressed after treatment with a drug or compound
Resource: http://www.broadinstitute.org/cmap/

Up-regulated or higher (100):
- DIO2 (iodothyronine deiodinase 2)
- PSCA (prostate stem cell antigen)
- NTRK2 (neurotrophic receptor tyrosine kinase 2)
- COL4A3 (collagen type IV alpha 3 chain)
- OSBPL7 (oxysterol binding protein like 7)
- SLC66A1 (solute carrier family 66 member 1)
- RAPGEF5 (Rap guanine nucleotide exchange factor 5)
- NR4A2 (nuclear receptor subfamily 4 group A member 2)
- ICOSLG (inducible T cell costimulator ligand)
- CXCR4 (C-X-C motif chemokine receptor 4)
- CD6 (CD6 molecule)
- IL18 (interleukin 18)
- FSTL4 (follistatin like 4)
- RTEL1 (regulator of telomere elongation helicase 1)
- OAS3 (2'-5'-oligoadenylate synthetase 3)
- DRD2 (dopamine receptor D2)
- F13A1 (coagulation factor XIII A chain)
- MYH8 (myosin heavy chain 8)
- REPS1 (RALBP1 associated Eps domain containing 1)
- TMOD1 (tropomodulin 1)
- SYDE1 (synapse defective Rho GTPase activating protein 1)
- ZNF440 (zinc finger protein 440)
- LHX2 (LIM homeobox 2)
- PDE6C (phosphodiesterase 6C)
- IGKV1D-13 (immunoglobulin kappa variable 1D-13)
- NR2E3 (nuclear receptor subfamily 2 group E member 3)
- ROBO4 (roundabout guidance receptor 4)
- USP22 (ubiquitin specific peptidase 22)
- GPR3 (G protein-coupled receptor 3)
- BMP8A (bone morphogenetic protein 8a)
- SERHL2 (serine hydrolase like 2)
- FLJ11292
- DAB2 (DAB adaptor protein 2)
- PDPN (podoplanin)
- ZFP2 (ZFP2 zinc finger protein)
- COL13A1 (collagen type XIII alpha 1 chain)
- CARD14 (caspase recruitment domain family member 14)
- RNF126P1 (ring finger protein 126 pseudogene 1)
- HCN4 (hyperpolarization activated cyclic nucleotide gated potassium channel 4)
- IFI27 (interferon alpha inducible protein 27)
- IFITM1 (interferon induced transmembrane protein 1)
- ZFP64 (ZFP64 zinc finger protein)
- KIAA0040 (KIAA0040)
- CCDC198 (coiled-coil domain containing 198)
- ITPR3 (inositol 1,4,5-trisphosphate receptor type 3)
- CCDC177 (coiled-coil domain containing 177)
- CETN1 (centrin 1)
- BCL11A (BCL11 transcription factor A)
- ASAP3 (ArfGAP with SH3 domain, ankyrin repeat and PH domain 3)
- EDN3 (endothelin 3)
- ABCG4 (ATP binding cassette subfamily G member 4)
- CASP1 (caspase 1)
- HOXB5 (homeobox B5)
- TRAF3IP3 (TRAF3 interacting protein 3)
- C4BPA (complement component 4 binding protein alpha)
- PER1 (period circadian regulator 1)
- SAMD9 (sterile alpha motif domain containing 9)
- HNF4A (hepatocyte nuclear factor 4 alpha)
- STIM1 (stromal interaction molecule 1)
- SCAND2P (SCAN domain containing 2 pseudogene)
- MOGAT2 (monoacylglycerol O-acyltransferase 2)
- MTMR1 (myotubularin related protein 1)
- EMP1 (epithelial membrane protein 1)
- FGF22 (fibroblast growth factor 22)
- PPARG (peroxisome proliferator activated receptor gamma)
- THSD7A (thrombospondin type 1 domain containing 7A)
- TSKS (testis specific serine kinase substrate)
- LAMA2 (laminin subunit alpha 2)
- S100A7 (S100 calcium binding protein A7)
- GRIP2 (glutamate receptor interacting protein 2)
- RUNX1 (RUNX family transcription factor 1)
- XPNPEP1 (X-prolyl aminopeptidase 1)
- STS (steroid sulfatase)
- HLA-DRB6 (major histocompatibility complex, class II, DR beta 6 (pseudogene))
- TRAPPC9 (trafficking protein particle complex subunit 9)
- HR (HR lysine demethylase and nuclear receptor corepressor)
- PLCL2 (phospholipase C like 2)
- MIER2 (MIER family member 2)
- KCNIP1 (potassium voltage-gated channel interacting protein 1)
- IFI6 (interferon alpha inducible protein 6)
- IGLJ3 (immunoglobulin lambda joining 3)
- CACNA1I (calcium voltage-gated channel subunit alpha1 I)
- FOLR2 (folate receptor beta)
- MYT1 (myelin transcription factor 1)
- ARTN (artemin)
- ISG15 (ISG15 ubiquitin like modifier)
- ZNF76 (zinc finger protein 76)
- PKP1 (plakophilin 1)
- IL7R (interleukin 7 receptor)
- PRB1 (proline rich protein BstNI subfamily 1)
- HTR4 (5-hydroxytryptamine receptor 4)
- CRYGC (crystallin gamma C)
- NTM (neurotrimin)
- FGF16 (fibroblast growth factor 16)
- ABCB6 (ATP binding cassette subfamily B member 6 (LAN blood group))
- GP2 (glycoprotein 2)
- TSPAN32 (tetraspanin 32)
- NRP1 (neuropilin 1)
- CYP4F12 (cytochrome P450 family 4 subfamily F member 12)
- TNFRSF9 (TNF receptor superfamily member 9)

Down-regulated or lower (100):
TSNAXIP1 CRTC1 CCDC134 SERPINB8 ALPK1 ZNF484 EPHB6 SPINK1 TM4SF5 IL2RG CBX8 PLCD1 SLC10A1 DUSP9 MFSD6 LOC730101 SLC67A1-AS BMP10 DUSP2 PRKCE CEACAM4 NSUN6 HIRA PADI3 KIF5A
FILIP1L KIAA0319L ADGRE1 MAPK7 PCDHB13 SLC5A5 ARHGEF1 PRKG2 NIPSNAP3B KLF8 FBXO2 PDE8B TG PPT2 CAMK1D WDR62 KANSL1L H2AC18 GLB1L RUSC2 ZFP37 GPR143 CDK18 RPL10L CPA4
GNA14 MAOB POPDC3 OVGP1 EMID1 ABCA7 GJA9 KDM5C C8orf44 CD3D AHNAK2 RUNDC3B GAST HDAC11 ATP6V0A4 ANKRD2 HOXA4 IFNA17 PREX2 RGS20 ADM TLR1 KLK5 ACP3 PTPRM
SLC47A1 ZNF682 UTRN PTPRS GREB1L FURIN HROB LOC100291860 AP1S1 SP4 NOTCH4 ARHGEF17 ONECUT1 HYAL1 MYLK ACSBG2 BRINP2 ZFHX2 BCO1 SEMA6D SLC16A4 ZNF639 SLPI LRRC37A3 FGD1
